Gene list: Mouse tumor 68 days vs 551 days GSE66414 aging:144
Species: Mus musculus
Database: Enrichr library Aging Perturbations from GEO
Study: GSE66414
Set type: genes differentially expressed between older and younger samples
Resource: http://www.ncbi.nlm.nih.gov/geo/

Up-regulated or higher (318):
Ahsa1, Elob, Cops9, Tgfbr3, Emc10, Hspa9, Rpl18, Shisa5, Cd47, Cdk16, Myl6, Tmed9, Tpbg, Atp5mj, Nav1, H2ac15, Mfsd1, Ubl5, Serpinh1, Arpc1b, Col1a1, Igfbp4, Atp5f1b, Prdx5, Ddit4,
Ly6c1, Hspd1, Tap2, Ank, Rtcb, Ptn, Ifi27, Fn1, Pgk1, Pfn1, Ppp1r14b, Acaa1a, Cops6, Cotl1, Puf60, Slc25a3, Myadm, Cmpk1, Pkm, Spp1, Tmed10-ps, Nenf, H2-Eb1, Calu, Dpp3,
S100a11, Raly, Tubb4b, Eif4g1, Hbb-bs, H2ac12, Ccl8, Ugcg, Lgmn, Pdap1, Uqcrh, mt-Atp6, Hnrnpa0, Arpc2, Csrp1, Rps5, Lgals3bp, Arf6, Picalm, Ubb-ps, Psmd13, Plxnb2, Hexa, Sec61g, Lrig1,
Rpl27a, Psme1, Cxcl1, Wsb1, Areg, Khdrbs1, Ccl7, Socs3, Egr1, Aamp, Rbx1, H3c13, Pdia3, B2m, Hspa8, H2ac13, Vcp, Cebpb, Tra2a, Tmsb4x, Ndufa12, Tubb6, Rps3a1, Ap3d1, Ifitm3,
Vti1b, Slamf9, Ndufa7, Rhob, Cdv3, Kdm2a, Ext1, Vat1, Fkbp4, Itm2b, Zyx, Psmd1, Ifitm1, Rps4x, Eif4a1, Eif2s3x, Apoe, Fos, Mrpl33, Tpm1, Gar1, Calm3, Snrpf, Ly6a, Rps12-ps24,
Fcer1g, Prpf19, Prl2c2, Laptm4a, Cxcl9, Rpl31, Lmnb1, Eif1, Clic1, Ahnak, Nme2, Rnf187, Wfdc17, Chmp4b, Pcbp2, mt-Nd1, Spcs1, Lipa, Bax, Mdm2, Zfp36, Imp3, Capns1, Bag3, Ndufa3,
Htra1, Ccnd1, Tpm4, Rplp1, Il33, Map3k3, Csde1, Btg1, Cenpb, Psap, Psma4, Eef2, Spop, Gm10029, Dnajc7, Appbp2, Klf6, Rps26, Gm6988, Trio, Mtpn, H1f2, Tspo, Pfdn2, Hsp90b1,
Bst2, Laptm5, Trim8, C1qc, Metrn, Elf1, Serbp1, Gm12816, Glrx, Rps14, Cd63, C1qa, Tmsb10, Rpl13a, Npm3-ps1, Odc1, Rps27l, Ppp3r1, Mob1a, Snrpd3, Tuba1b, Slc35e3, Fubp3, Pabpc1, Cyth3,
Srsf9, Srsf5, Ubb, Rpl39, Ccl2, H2ac11, Ndufa1, Atp6ap1, Phlda3, Bgn, Uba6, Rab8b, Acly, Tnpo3, Cd74, Gabarap, Fscn1, Ier3, S100a6, Tenm4, Rpl27, Ctnna1, Commd3, Eif3f, Lmna,
Rps6, Ndufa2, C1qb, Slc35b1, Mmp3, Ptp4a2, Rps11, Unc5b, Zfas1, Glipr1, Prmt1, Cdkn1a, Hnrnpl, Arglu1, Fcgr4, Psmd4, Erh, Aebp1, Junb, Coxfa4, Rab8a, Psmb4, Strap, Rps10, Ccng1,
H2ac22, Ubl3, Col18a1, Arpc3, Sms-ps, Atp5mg, Rpl28, Ubxn1, Ly6e, Ifitm2, Ubg, Uba52, Rpl36al, Rpl36a, H2bc11, Mrc1, Klf7, Cavin1, Gpx1, Npm3, F13a1, Nudt4, Septin11, Zbtb35, Sod2, Rasa1, Ccnt1,
Slpi, H2ac21, Man2a1, Zeb1os1, Gnb2, Eef1g, Rpl18a, Trps1, Dpysl3, Gadd45a, Morf4l2, Prkar1a, Hmga1, Tmem88, Atp2b1, Cct4, Hspg2, Rab5c, Ndufa6, Cox6c, Zmat3, Rplp2, Ppib, Aldh2, Ftl1,
mt-Co2, Rn18s, Phlda1, Lgals1, Manbal, Ccnd2, Nrp1, Rab5if, Aprt, Zcrb1, Sgk1, Clec2d, Cmip, Ralbp1, Nfkbiz, Rps21

Down-regulated or lower (282):
Rpl38, Sema4b, Eef1a1, Prmt2, Rnpepl1, Ube2l3, Rpl10a, Xtbd1, Slc2a1, Mrps24, Atp5f1c, Adss1, Gab1, Ppa1, Alas1, Mmp9, Ndufa10, Grn, 2810025M15Rik, Oat, Trap1, Exosc1, Rnf44, Tmem147, Cox4i1,
Mast3, Cdt1, Hsf1, Arhgap22, Txndc5, Suds3, Cdk5rap3, 4930453N24Rik, Hat1, Rsl1d1, Plod3, Llgl1, Rab31, Anxa3, Atf4, Slc25a5, Msh6, Dnajb1, Rpl37, Dpagt1, Sap30, Actn1, Hsp90ab1, Atp6v1e1, Hp1bp3,
mt-Cytb, Guk1, Rps29, Rps16, Rpl19, Rps12, Actb, Osbpl9, Lypla2, Selenoh, Npm1, Plk1, Dnttip1, Polr2f, Nmt1, Polr2l, Hba-a1, Gstp1, Ldb1, Vars1, Anln, Exosc7, Rabggtb, Plau, Psma5,
Naa10, Rhox5, Nrdc, Mrpl9, Mrpl28, Uaca, Mgst3, Cpe, Aplp2, Mrpl10, Phc2, Sh3bgrl3, Prkacb, Pold1, Krt18, Vps37b, Morc2a, Lrp10, Rpl29, Pwwp3a, Pskh1, Thbs2, Agrn, Aip, Psma2,
Syvn1, Tmbim6, Ndufv1, Glo1, Plpp2, Pdlim1, Tfrc, Rps24, Rgcc, AI467606, Mfge8, Cd81, Fah, Rpl22, Hspb8, Dhx38, Ndn, Hsph1, Mrpl17, Ldha, 2310022B05Rik, Nrn1, Fbxo6, Mapre1, Nrm,
Plp2, Vdac2, Irgm1, Nptn, Pum3, Pcbp4, Rps7, Prc1, Vasn, Hdgf, H2az1, Eif3l, Kif22, Taldo1, Cd9, Polrmt, Eif4h, Ttc27, Antkmt, Kcnab2, Rpl34, Rpl41, Anxa5, Mrps17, Tsen15,
Tpd52, Slc75a1, Nme1, Got2, Gja1, Bnip3l, Pomp, Col4a2, Eif3g, Snx24, Kdelr3, Atp1a1, Mlf2, Mien1, Rhbdf1, Tbca, Ube2o, Cyba, Sif1, Atp5mc3, Eif4a3, Lztr1, Cenpa, H19, Rps15,
Tubb5, Sppl2b, Prr13, Ift43, Inafm2, Eif3d, Col6a1, Supt6, Lasp1, Coa8, Rplp0, Rpn2, Lsm4, Rps3, Tmem184b, Zfyve21, Eif2a, Klhdc2, Rpl32, Lgals3, Lgi2, Smad3, Mrpl2, Rpl7a, Park7,
Errfi1, Rps2, Adissp, Scarf2, Pttg1ip, Tab2, Szrd1, Cdca7, Alad, Rpl23, Scara3, Trir, Prnp, F2r, Dap3, Emp2, Atp5if1, Tmbim4, Ndufa13, Cstb, Hyal2, Isy1, Jpt1, Ppia, Nsmce1,
Ndufs7, Hsd17b10, Mvb12a, Rpl3, Cmtr1, Uqcc2, Ctsk, Wbp2, Rpl24, Cap1, Msantd4, Gfus, Nup205, Erp29, Mrpl27, Urod, Papss1, Psmc4, Rps8, Pitpnb, Fth1, Mt1, Fhod1, Bag1, Cd164,
Cav1, Nudc, Utp11, Sox9, Krtcap2, HIST1H2AP, Aldoa, Dgkd, Ngdn, Mcm5, Plagl2, Emp3, Rpl35, Mif, Gtpbp2, H2ac20, Gm10052, Selenon, Vps28, Camta2, mt-Nd4, Serpinf1, Ubap2, Phactr4, Cox7a2l,
Gapdh, Eif3i, Xbp1, Hdgfl2, Psmc2, Cdk2ap2, Txnip
